Organism: Homo sapiens
Source: Enrichr library LINCS L1000 Chem Pert
Set type: genes differentially expressed after treatment with a drug or compound
Resource: https://clue.io/

Up-regulated or higher (147):
- AAK1 (AP2 associated kinase 1)
- ABCA5 (ATP binding cassette subfamily A member 5)
- ABCA6 (ATP binding cassette subfamily A member 6)
- ACKR4 (atypical chemokine receptor 4)
- ADAMTS7 (ADAM metallopeptidase with thrombospondin type 1 motif 7)
- ADAMTS8 (ADAM metallopeptidase with thrombospondin type 1 motif 8)
- AICDA (activation induced cytidine deaminase)
- AKR1C2 (aldo-keto reductase family 1 member C2)
- ALDH3A2 (aldehyde dehydrogenase 3 family member A2)
- ALDH7A1 (aldehyde dehydrogenase 7 family member A1)
- ALG12 (ALG12 alpha-1,6-mannosyltransferase)
- ALG8 (ALG8 alpha-1,3-glucosyltransferase)
- AMDHD2 (amidohydrolase domain containing 2)
- ANGEL2 (angel homolog 2)
- AOC3 (amine oxidase copper containing 3)
- AP1S1 (adaptor related protein complex 1 subunit sigma 1)
- APAF1 (apoptotic peptidase activating factor 1)
- APMAP (adipocyte plasma membrane associated protein)
- APPBP2 (amyloid beta precursor protein binding protein 2)
- ARF3 (ARF GTPase 3)
- ARHGAP11A (Rho GTPase activating protein 11A)
- ARHGDIA (Rho GDP dissociation inhibitor alpha)
- ARPP19 (cAMP regulated phosphoprotein 19)
- ART3 (ADP-ribosyltransferase 3 (inactive))
- ATAD2 (ATPase family AAA domain containing 2)
- ATP2B2 (ATPase plasma membrane Ca2+ transporting 2)
- ATP6V1D (ATPase H+ transporting V1 subunit D)
- ATXN2L (ataxin 2 like)
- BAIAP2 (BAR/IMD domain containing adaptor protein 2)
- BMP15 (bone morphogenetic protein 15)
- C10orf95 (chromosome 10 open reading frame 95)
- C11orf71 (chromosome 11 open reading frame 71)
- C6orf62 (chromosome 6 open reading frame 62)
- C9orf40 (chromosome 9 open reading frame 40)
- CASQ2 (calsequestrin 2)
- CCDC59 (coiled-coil domain containing 59)
- CCKBR (cholecystokinin B receptor)
- CCNA1 (cyclin A1)
- CCND2 (cyclin D2)
- CCNF (cyclin F)
- CDC14B (cell division cycle 14B)
- CDC40 (cell division cycle 40)
- CDK13 (cyclin dependent kinase 13)
- CEP68 (centrosomal protein 68)
- CFH (complement factor H)
- CHD8 (chromodomain helicase DNA binding protein 8)
- CHRDL1 (chordin like 1)
- CLASP2 (cytoplasmic linker associated protein 2)
- CLU (clusterin)
- CMA1 (chymase 1)
- COCH (cochlin)
- COL6A3 (collagen type VI alpha 3 chain)
- COPS7B (COP9 signalosome subunit 7B)
- COPS8 (COP9 signalosome subunit 8)
- COX7C (cytochrome c oxidase subunit 7C)
- CPA2 (carboxypeptidase A2)
- CTBP2 (C-terminal binding protein 2)
- DAG1 (dystroglycan 1)
- DICER1 (dicer 1, ribonuclease III)
- DLGAP2 (DLG associated protein 2)
- DNTTIP2 (deoxynucleotidyltransferase terminal interacting protein 2)
- DPF2 (double PHD fingers 2)
- DPM2 (dolichyl-phosphate mannosyltransferase subunit 2, regulatory)
- DR1 (down-regulator of transcription 1)
- DTX2 (deltex E3 ubiquitin ligase 2)
- DYNLT3 (dynein light chain Tctex-type 3)
- EEF1D (eukaryotic translation elongation factor 1 delta)
- EIF4B (eukaryotic translation initiation factor 4B)
- ELP4 (elongator acetyltransferase complex subunit 4)
- EMG1 (EMG1 N1-specific pseudouridine methyltransferase)
- ENPP1 (ectonucleotide pyrophosphatase/phosphodiesterase 1)
- ENSA (endosulfine alpha)
- FAH (fumarylacetoacetate hydrolase)
- FAM174C (family with sequence similarity 174 member C)
- FAM234B (family with sequence similarity 234 member B)
- FBXO24 (F-box protein 24)
- FRS2 (fibroblast growth factor receptor substrate 2)
- GADD45A (growth arrest and DNA damage inducible alpha)
- GBE1 (1,4-alpha-glucan branching enzyme 1)
- GHR (growth hormone receptor)
- GLE1 (GLE1 RNA export mediator)
- GOLGA2 (golgin A2)
- GRB10 (growth factor receptor bound protein 10)
- GTSE1 (G2 and S-phase expressed 1)
- H2BC8 (H2B clustered histone 8)
- HAB1
- HLA-DRA (major histocompatibility complex, class II, DR alpha)
- HMGXB4 (HMG-box containing 4)
- HSPA13 (heat shock protein family A (Hsp70) member 13)
- HSPH1 (heat shock protein family H (Hsp110) member 1)
- HTR5A (5-hydroxytryptamine receptor 5A)
- IFNW1 (interferon omega 1)
- IFT122 (intraflagellar transport 122)
- IKBKB (inhibitor of nuclear factor kappa B kinase subunit beta)
- ISOC1 (isochorismatase domain containing 1)
- ITGA7 (integrin subunit alpha 7)
- ITPR1 (inositol 1,4,5-trisphosphate receptor type 1)
- JAK3 (Janus kinase 3)
- KBTBD11 (kelch repeat and BTB domain containing 11)
- KCNK7 (potassium two pore domain channel subfamily K member 7)
- KYAT3 (kynurenine aminotransferase 3)
- LFNG (LFNG O-fucosylpeptide 3-beta-N-acetylglucosaminyltransferase)
- LOX (lysyl oxidase)
- MAP2K2 (mitogen-activated protein kinase kinase 2)
- MAP3K4 (mitogen-activated protein kinase kinase kinase 4)
- MEIS3P1 (Meis homeobox 3 pseudogene 1)
- MELK (maternal embryonic leucine zipper kinase)
- MIA2 (MIA SH3 domain ER export factor 2)
- MRM1 (mitochondrial rRNA methyltransferase 1)
- MTMR7 (myotubularin related protein 7)
- NBR1 (NBR1 autophagy cargo receptor)
- NCR3 (natural cytotoxicity triggering receptor 3)
- NFIB (nuclear factor I B)
- NPEPL1 (aminopeptidase like 1)
- NPM1 (nucleophosmin 1)
- NPTN (neuroplastin)
- NPY (neuropeptide Y)
- NRG1 (neuregulin 1)
- OSGIN1 (oxidative stress induced growth inhibitor 1)
- PAGR1 (PAXIP1 associated glutamate rich protein 1)
- PATJ (PATJ crumbs cell polarity complex component)
- PCMT1 (protein-L-isoaspartate (D-aspartate) O-methyltransferase)
- PIK3R3 (phosphoinositide-3-kinase regulatory subunit 3)
- POU3F2 (POU class 3 homeobox 2)
- PRCP (prolylcarboxypeptidase)
- PRKCQ (protein kinase C theta)
- PTPN21 (protein tyrosine phosphatase non-receptor type 21)
- PTPRF (protein tyrosine phosphatase receptor type F)
- RAB11B (RAB11B, member RAS oncogene family)
- RAB3GAP2 (RAB3 GTPase activating non-catalytic protein subunit 2)
- REEP4 (receptor accessory protein 4)
- RIPOR1 (RHO family interacting cell polarization regulator 1)
- RPS6KA1 (ribosomal protein S6 kinase A1)
- SLC25A5 (solute carrier family 25 member 5)
- TGFBR2 (transforming growth factor beta receptor 2)
- TGOLN2 (trans-golgi network protein 2)
- TLE1 (TLE family member 1, transcriptional corepressor)
- TRAP1 (TNF receptor associated protein 1)
- TWF2 (twinfilin actin binding protein 2)
- VCAM1 (vascular cell adhesion molecule 1)
- WASHC3 (WASH complex subunit 3)
- WDR7 (WD repeat domain 7)
- WWC2 (WW and C2 domain containing 2)
- ZNF821 (zinc finger protein 821)
- ZNF83 (zinc finger protein 83)
- ZNF862 (zinc finger protein 862)
- ZNF91 (zinc finger protein 91)

Down-regulated or lower (100):
FPGT, JMJD6, CD81, CDC14A, RAB3GAP1, TOP2A, CATSPERB, ARL3, ABHD5, DNAH17, CASKIN2, AP1M2, FGFR1, PUM2, ARHGAP15, DTX3, KCNA6, ANXA2P3, BTG3, LOC1720, CDC14B, ANP32A, ATXN1, STAT5B, FAM162A,
OXA1L, RFX5, HMG20B, GABRR2, DMP1, HERC2P3, CDC23, ERAP2, COPB2, P3H2, NUP93, DEGS1, GNAT3, ATP6V1D, MAPKBP1, TPD52L2, CHAT, METRN, ATP6V0C, CARD10, OR10J1, IKBKE, ALDH3B1, CDC25A, GNPDA1,
EIF4A1, EIF4G1, CADM4, ACYP2, RFC2, DMAC2L, FGA, EPRS1, RAB27A, BICD2, DNAJC4, CROCC, TP53BP1, ATRAID, ANKRD12, ADH7, BRCA2, PRDX6, ALX3, MYO1F, SATB1, FGFR2, DAXX, FOXJ3, AASDHPPT,
CAPN1, DPYSL4, CELF2, ADCY2, HSD17B11, EPHB1, HFE, ARID5B, ACTN2, CASP3, DOCK6, ANO10, TRMT5, APOC4, C3, CCNT2, COL1A1, GTF2H5, NOSIP, CLN3, CAMK2B, ANKRD2, EP300, PDE4DIP, ZNF468

Gene list: CPC006 NCIH1694 6H-vorinostat-10.0
